Perturbed factor: MYB (DataSet_03_170)
Species: Homo sapiens
Database: KnockTF
Method: differential expression after knockdown or knockout of a transcription factor or cofactor; direction is not given

Most changed genes, in the source's order (499):
PHF14, NTS, UGT2B4, ZFP2, LOC1720, AIRIM, OR2W1, SLC6A14, AMOT, EMX2, GNRH1, IL12B, CDH1, ARPP21, TNFSF18, CLIC3, TAF7L, EPHA4, PLSCR2, WNT5B, RAI2, BEST2, USH2A, RGS17, GRAMD1C,
HNF4G, ASXL3, SLC13A1, MTTP, FRK, NCAM2, FGF8, TDO2, MT4, FOXF1, VWF, SLC18A1, LGMN, CCR3, IAPP, HS3ST3A1, PHOX2B, HCG4, FLRT3, SEMA3E, PATJ, ADARB2, CRTAM, SEMA3A, ELOA2,
FZD4, ADH1A, CAMK1D, B4GALNT1, KCND2, KRTAP1-3, THAP9, HHLA2, ZFPM2, ARL14, PLAC1, CYP2C19, ABCB8, IL26, KPNA5, EXOSC1, NPY1R, CDR2L, RAPGEF4, TBC1D19, CORO2B, LOC202181, PF4V1, ABCA12, GRIK4,
CYP26B1, PLA2G1B, KRT13, CCL21, NR0B1, FGF16, AHNAK2, GOLGA6A, IFNA17, GLT8D2, CNTN1, ID2B, IL11RA, EPHA5, NOL4, TSPAN12, GPR6, IL9, DGCR5, NELL2, ST6GALNAC2, ABI3BP, SLC1A1, TULP1, HSD17B14,
CDY1, FGF13, CPPED1, NPTX2, ZNF750, SPAG4, RPL39L, ATP6V1B1, F10, LMO7, SORCS3, FRAS1, FOLH1B, LGALS2, KIAA0408, LSAMP, ANKH, TREM2, TFF1, RPAIN, IFNA21, GIMAP4, CEACAM8, MAMLD1, LRP4,
EGOT, SLC37A1, SGCE, BHMT2, PCDH12, LRRC20, TEX15, AKR1B10, CHRNG, EYA4, IL22, HHIPL2, PTPN4, SPEF1, GC, CRISP2, KLHL25, EPCAM, CCL27, MAP3K14, TRPC6, CAPN11, PPP1R3A, ALAS2, ULBP2,
TMLHE, SLITRK3, RGS13, FAM13C, POPDC2, GAN, IBSP, ST7L, BFSP2, SOX5, ALDH3B2, ESM1, ZAP70, MMP8, SAMD4B, NCS1, AQP6, HAO2, HKDC1, C19orf73, GPR39, RYR2, CYP19A1, FRZB, PLPP2,
LDB2, HAS2, HTR3B, TYRP1, KLHL28, NR2F1, ABCA8, KLRC4, TEKT2, GNG12, CRIP2, HSD17B6, CENPT, HCRT, ZXDB, PLA2G4C, APOD, H3C8, TECTA, GRM5, PTH2R, MAGI2, CDHR1, LHX6, GSDMB,
PPM1E, BARX2, ACSM3, MYH3, SH3GLB2, H2AC17, GPR68, TFAP2B, SYCP2, NRGN, MYOZ2, ECE2, KIF13A, MBTD1, STATH, ANO3, ZNF391, MYEF2, MAGEB1, ADGRF1, ADGRE1, POLR1F, HSD17B3, IL36R, TUBB1,
ANKRD36BP2, MACF1, GPR162, ADGRG6, TIGD6, CDH20, DNAI4, ZNF268, IGLL5, GRK1, MANSC1, ADGRB2, KRT85, CACNA1C, TTPA, KCNK13, LGR5, ISL1, TRPC2, C1orf116, H1-6, HUNK, TMEM209, OMD, MPP3,
DPYS, SCN9A, GPR63, GPR32, IL33, TAB1, IFNA2, UGT2A3, C1R, POF1B, LRP5, CHL1, VENTXP1, ZNF506, GCM2, HDAC4, CHRM3, FZD10, FOXB1, NAT8B, USP18, MAFK, TSC22D4, CFD, PRSS21,
POU1F1, FGG, SLC25A42, LEP, TOX3, EHF, TSPAN8, KIAA0513, MYL5, CHRNE, EMX1, KLK2, RAP1GAP2, REN, ZNF37BP, C1QB, KCNK3, CUEDC1, E2F2, GPHN, KLF15, DZIP1, LRCH1, IMPG1, TMEM47,
ZNF273, ADGRB3, SREBF1, SLC6A16, LDHAL6B, GRIA3, P2RX5, CPLX3, MEFV, DLK1, SH3TC2, PNMT, LRRC31, GPC5, VPREB3, CD247, ADAM12, THSD4, ADGRF5, IL10, HCP5, LCOR, FOLR3, ZNF257, EBF2,
INSL5, MSTN, AGBL3, L1TD1, OTOF, DBP, CAMK2A, SI, RCAN3, GAL3ST4, CACNA1E, TINAGL1, MGC2889, ATP6V1G2, ACOXL, LRFN4, RCAN2, ZNF74, SNAI1, PADI2, CHRM5, OR12D3, SLC38A4, AHSP, PRDM11,
HHAT, TCEAL2, NDP, TLX1, EDN2, MYH13, ST8SIA1, CDON, PLCH1, TMEM132A, NMU, HOXA7, CNGB1, TLR7, PCDHB1, GPRASP3, GALNS, DSG1, CGREF1, PFKFB1, PRKACG, PIWIL1, SOX17, PRPS1L1, ADAMTS5,
DNAJC28, ZNF215, LAMA3, TSPAN15, WNT5A, SLC22A17, SLC9A2, PAX4, BCL2L14, BTF3P11, PTPN3, DCLK1, NRAP, MEIS2, ST6GALNAC5, ASTN1, FARP1, PDE6H, FSHB, CXXC4, GJB4, EPB41, ZNF749, ATP1A2, NEUROD2,
RAPGEF1, ASAP1, IFNA16, KCNC2, PGR, EPN3, TFCP2L1, BHLHE41, B3GNT3, NTN3, MCF2L2, LRRC37BP1, CCK, DTNB, FGF23, SIX6, FABP6, ARSF, HESX1, CRYGC, CNTF, GFAP, BHMT, PGCKA1, GLDC,
BTBD18, ARHGAP29, PRKAA2, DLL3, HS6ST1, PNLIPRP2, SCGB1A1, SCTR, KCNK2, POU2F2, PTGIR, WNT10B, GPR19, EVX1, H4C1, MATN3, MYOC, SLC4A10, RBBP9, NECTIN3, SH3BGR, SLC3A1, PRAMEF12, ACE, ITIH5,
MC5R, XAB2, MYH8, LATS1, SLITRK5, SLC6A5, KCNA5, GYS2, KHDC1L, HBB, S100A7, TLN1, CA6, FXYD7, P3H2, SOX18, HTR2C, CIC, SLC25A31, RIMBP2, KLK8, CXCL9, OR10H2, OR10J1, CNTN5,
EPHA7, KMT5A, CER1, PBOV1, ZFR2, AMBN, ELANE, TUBBP5, MICAL3, DENND2A, ERC2, LONRF1, TPTE, RIMS1, CCDC106, POU4F3, POU3F3, SLAMF7, TIMM50, PAX1, MALL, CTLA4, MAP9, TMEM100
